RSPRY1
Homo sapiens, CM4AI KOLF21J CRISPRi Gene Perturbation Atlas, Harmonizome

Up-regulated genes (259):
ABCG5, ACKR1, ACKR2, ADAD2, ADAM20, ADRB3, ADTRP, AGT, AGXT2, ALAS2, ALOX15, AMPH, ANGPTL8, ANKRD62, AOC1, AP1G2, APOC1, APOD, APOL6, ARHGDIB, ARHGEF25, ARL5C, ASAH2, ASB11, ATOH8,
AZIN2, BCL2L15, BECN1, BGN, BHLHA9, BTBD19, BTG2, C5AR1, C6orf47, CACFD1, CARD18, CCDC83, CD226, CD300LG, CDC50B, CDSN, CENPX, CHMP3, CHRFAM7A, CLDN12, CLEC20A, CLEC6A, CLIC2, CLRN2, CNTNAP4,
COBL, COL20A1, COL6A5, COX5B, COX6A2, COXFA4L2, CSAG3, CXCL16, CXCR6, CYP3A43, DBX2, DCLK2, DDX19B, DDX39B, DDX53, DHRS9, DRC1, DRD1, DRD3, DTNA, DUSP26, DUXA, EBF2, EEF1B2, EFCAB3,
EGR2, EMC1, EPX, EQTN, ERAP2, ETV2, ETV3L, EXOC3L1, FAM120A, FAM228A, FAM86B2, FBXL3, FBXL8, GAPDHS, GDPD4, GH1, GNGT2, GPR22, H2AP, H3C13, H3C4, HAX1, HCRT, HHATL, HLX,
HSPB6, HTRA4, HUS1B, ICAM5, IFITM10, IFNK, IGF2BP1, IGFL2, IGFL3, IPO13, ISL1, ITGA1, ITGA8, ITGB7, JPH4, KAZALD1, KCNA7, KCNE1, KCNE4, KCNK1, KCNK4, KCNRG, KIAA1755, KLHL29, KLHL41,
KRTAP5-11, LAMA5, LGR5, LIPH, LOC122455342, LPA, LRP2BP, LRRC71, LRRC72, LRRIQ4, MATK, MCRIP2, MEP1B, MFAP5, MGMT, MKNK1, MMP12, MPPED2, MRPL51, MSANTD1, MTMR11, MUC16, MUC20, MYBPC1, MYF6,
MYH8, MYL3, MYL4, NEK3, NOX1, NPFFR1, NPIPB9, NPPA, NPPB, NT5DC4, NUDT17, NWD2, OR2A1, OR3A1, PANK2, PANO1, PATE4, PCDHAC1, PCDHGB4, PDF, PHYHIPL, PLA2G5, PLVAP, PNPLA1, PPHLN1,
PRG4, PROZ, PTPN22, PYM1, RAB2B, RGCC, RGS5, RHBDL2, RHEX, RHOF, RHOJ, RNASEL, ROM1, ROMO1, ROPN1, RPA4, RPL17, RPL23, RPL3, RPL36A, RPS17, RPS27, RRM2B, RSPH10B, RSPH4A,
S100A2, S100A6, SCEL, SCRN3, SEPTIN5, SERINC4, SHQ1, SIDT1, SLC22A14, SLC22A9, SLC28A3, SLC35E1, SLC39A5, SLC9A3, SLITRK6, SMPX, SNAPC1, SPDYC, SPDYE9, SPMIP9, SQOR, SRSF11, ST6GALNAC1, SULT1A3, SULT1B1,
SVOP, TADA1, TDO2, TDRP, TEKTL1, TEX13D, TGM5, TIMM8B, TLR6, TM7SF3, TMCO6, TMEM127, TMEM176B, TMEM253, TMEM60, TMPRSS11F, TNFRSF10C, TNFRSF18, TOP3B, TP53AIP1, TRIM75, TRMT2B, TRPV5, TSPAN33, TUG1,
UPK3B, VMO1, VPS26C, WDFY4, ZAP70, ZIC4, ZNF428, ZNF705G, ZNF726
